Organism: Mus musculus
Source: Enrichr library RNA-Seq Disease Gene and Drug Signatures from GEO
Set type: genes differentially expressed between conditions of a GEO RNA-seq study
Resource: http://www.ncbi.nlm.nih.gov/geo/

Up-regulated or higher (494):
Mob1a, Usp36, Prag1, Dnajb11, Calr, Mdm2, Nr4a1, Mtpn, Nes, Etf1, Rb1cc1, Fam13b, Errfi1, Frmd4a, Utrn, Sgk1, Abce1, Tmcc3, Picalm, Rlim, Sacs, Jun, Ahnak, Calu, Gm5641,
Eif4a2, Ier3, Brwd1, Ccng1, Mybbp1a, Hmga2, Rps3a1, Spry4, Ifrd1, Rpl10-ps1, Ltbp2, Brd2, Sdf2l1, App, Lrrfip1, Pla2g4a, Bzw1, Rab1a, Lims1, Fndc3b, Gm4735, Dlc1, Ghitm, Atf3, Bdnf,
Fermt2, Ywhaz, Sec63, Ubr5, Gadd45g, Nfkb2, Rsl1d1, Srsf11, Myh9, Filip1l, Ccl2, Rpn1, Nucleolin, Dnajc3, Srsf5, Anxa3, Pdlim5, Atf4, Frmd6, Lpp, Rpl3, Usp47, Tars1, Trib3, Slc3a2,
Usp34, Uso1, Abl2, Chac1, Ankrd11, Akap12, Ktn1, Tes, Cflar, Vgll3, Slc7a1, Clic4, Rcan1, Ivns1abp, Usp9x, Zfp655, Map1b, Zc3h11a, Mcl1, Tgif1, Eif3a, Eef1a1, Magt1, Anxa1, Gtpbp4,
Cdc42ep3, Eea1, Dnajb9, Atp2a2, Phlda1, Esyt2, Skil, Eef1b2, Nckap1, Hsp90b1, Tsr1, Amotl2, Gadd45b, Tcp1, Nfkbia, Syvn1, Rpl15-ps3, Tpt1-ps3, Rps6-ps4, Hspd1, Serp1, Pck2, Bcat1, Setd5, Rap1b,
Spp1, Sdc4, Wsb1, Manf, Grem2, Rhoa, Slc7a5, Msn, Hbegf, Raph1, Actr3, Copb1, Ranbp2, Riok3, Mbnl1, Zfp703, Slc39a7, Plk2, Flnc, Cnbp, Cav1, Sptan1, Psat1, Cct4, Serinc3,
Mef2a, Gm10163, Nabp1, Rpl10-ps3, Ets1, mt-Nd4, Glce, Il6st, Peak1, Tmed5, Tmed2, Lonp1, Adam9, Rgs16, Dlg1, Egr1, Srrm2, Aff4, Grb10, Fnip1, Sesn2, Uba6, Trim59, Tnfaip3, Phldb2,
Surf4, Junb, Smurf2, Tm9sf3, Qki, Axl, Pdia4, Eprs1, Ankrd1, Sulf1, Kpnb1, Atp6-ps, Canx, Prrc2c, Itgb1, Tpm4, Cltc, Eif3c, Cemip, Rbm3, mt-Nd2, Copa, Pakap, Col8a1, Arf4,
Bhlhe40, Cct8, Aars1, Rps4x, Hnrnpa3, Has2, Cald1, Atp2b1, Matr3, Atp13a3, Gm15459, Col1a2, Asns, Srsf6, Ddit3, Soat1, Nfxl1, Mbnl2, Myc, Ddr2, Dnaja2, Serpinh1, Nap1l1, Hnrnpu, Hnrnph1,
Ddx5, Zc3h15, Far1, Creb3l2, Nfat5, Hsp90aa1, Pja2, Klf4, Noct, Shmt2, Tiparp, Bmpr2, Vegfa, Ipo5, Ankrd50, Slc38a2, Hnrnpa2b1, Tnfaip2, Suco, Ppfibp1, Tcea1, Kif5b, Rars1, Csnk1a1, Arl14ep,
Rnf11, Nuak1, Cited2, Tmed7, Slc2a1, Tmem41b, Eif4a-ps4, Hyou1, Gm28661, Nfe2l1, Snai2, Rbms1, Nop58, Sars1, Med13, Ssr3, Caprin1, Rnd1, Atxn2l, Herpud1, Ttc39b, Cops2, Arhgap29, Mat2a, Itgav,
Rrbp1, Tulp4, Pvr, Rpl7, Strn3, Col12a1, Ppp1r15b, Zbtb35, Yars1, Slc20a1, Arf2, Tnpo1, Chd2, Inhba, Rbm39, Gm6311, Taok1, Aldh18a1, Wars1, Myof, Dstn, Zfas1, Nop56, Sptbn1, Slc1a4,
Edem1, Rai14, Hnrnpk, Gadd45a, Nars1, Gm21092, Eif4g2, Stt3b, H3f3b, Cd44, Mtdh, Btg2, Ppp4r2, Pdia3, Hspa9, Ier2, Snx5, Col5a2, Nfil3, Tpr, Eif5, Dnajc10, Morf4l2, Klf6, Csrnp1,
Sdcbp, Gmfb, Ier5, Fosl2, Spcs3, Rps27a-ps3, Vcam1, Txnrd1, Stk40, Gm12918, Fhl1, Pls3, Kdm6b, Zyx, Lars1, Dhx15, Sf3b1, Tead1, Ptx3, Sel1l, Xbp1, Osbp, Ankrd17, Eif4b, Ccn1,
Mthfd2, Dst, Uggt1, Hk2, Cars1, Itga5, Arcn1, Vps35, Txnip, Rabggtb, Vcl, Sec61a1, Ccn4, Nedd4, Dld, Sash1, Denr, Trip12, Cdh11, Rnd3, Gm20716, Cct2, Cyb5r1, Chd1, Nup98,
Epha2, P4hb, Gars1, Ppp1cb, Trim35, Ipo7, Rbpj, Xpot, Hmox1, Derl1, Ube2d3, Lif, Ugdh, Atrx, Top2a, Lox, Ccn2, Rhoq, Vcp, Rock2, Spty2d1, Rbm15b, Cggbp1, Fam91a1, Plcxd2,
Odc1, Bclaf1, Hectd1, Nupr1, Piga, Iqgap1, Ssr1, Gm4332, Gm15500, Cep170, Syncrip, Tsc22d2, Ptp4a1, Ptp4a2, Sec16a, Serinc1, Aff1, Egfr, Hnrnpdl, Eif2s2, Sh3bgrl, Nfkb1, Ptgs2, Cyp1b1, Ddx50,
Npm1, Mical2, Actr2, mt-Nd5, Gm10052, Nus1, Azin1, Ereg, Ddx3x, Pik3c2a, Csf1, Cdc42, Pafah1b1, Stt3a, Iars1, Nopchap1, Zc3h7a, Gm5537, mt-Nd6, Hmgcr, Creld2, Ppp1r15a, Il1rl1, Cttnbp2nl, Fat1,
Ero1a, Pdia6, Thap12, Flrt2, Hdlbp, Eif1a, Ddx21, Tnc, Morf4l1, Sar1a, Naa15, Fgf7, Prpf40a, Kctd11, Dusp5, Sqstm1, Arhgef2, Myo10, Rbm25, Pgk1-rs7, Gnai3, Csde1, Nktr, Serpine1, Tll1,
Fhl2, Kank1, Rpl10a-ps1, Rpl4, Mapk6, Gnl3, Gls, Tmsb4x, Ibtk, Wdr43, F3, Gdi2, Rnf4, Srsf3, Tpp2, Ggnbp2, Grem1, Lars2, Cblb

Down-regulated or lower (497):
5031439G07Rik, Aacs, Abhd17a, AC152063, Acly, Acta2, Actg1, Actg2, Actn4, Actr1a, Actr1b, Adam15, Adam19, Adcy6, Adgra2, Adgrl1, Adrm1, Aebp1, Agrn, Ak1, Akt1, Aldoa, Angptl2, Ankrd52, Anxa2,
Anxa6, Ap2a1, Ap2m1, Arhgap1, Arhgdia, Arhgef17, Arhgef40, Arpc1b, Arpc4, Dok1, Atp1a1, Atp5f1b, Atp5f1d, Atp5mc1, Atp5mc2, Atp5mc3, Atp5mg, Atp6v0c, Atp8b2, B4galt5, Bag3, Bag6, Bak1, Basp1, Bcl9l,
Bex3, Bgn, Bmp1, Bsg, Calm3, Capns1, Capzb, Cavin1, Cbx6, Ccnd1, Ccnd3, Cd151, Cd248, Cd63, Cd81, Cdc34, Cdc37, Cdk16, Cemip2, Cenpb, Cep170b, Cfl1, Chchd2, Chpf, Chpf2,
Chst12, Cic, Ckap4, Ckb, Clic1, Clip2, Clptm1, Clta, Cnn1, Cnn2, Cnn3, Cnot12, Col1a1, Col3a1, Col4a1, Col4a2, Col5a1, Col6a1, Col6a3, Col7a1, Colgalt1, Coro1c, Cox4i1, Cox6a1, Cox6b1,
Cox7c, Cox8a, Coxfa4, Crip2, Crlf1, Crtap, Cryab, Csnk1g2, Cspg4, Csrp1, Cst3, Ctsa, Ctsd, Cxcl14, Cyb5r3, Dad1, Dag1, Dbn1, Ddb1, Dhcr24, Dmpk, Dync1h1, Dynll1, Dynll2, Ece1,
Ecm1, Eef2, Efemp2, Efhd2, Ehd1, Ehd2, Eif3f, Eif4g1, Eif5a, Elob, Emilin1, Emp3, Eno1, Nbl1, Ergic1, Erh, Erf, Eva1b, Ext2, Extl3, Fam89b, Fasn, Fau, Fbln2, Fbln5,
Fbn1, Fhod1, Fkbp10, Fkbp1a, Fkbp8, Flna, Flnb, Fn1, Frmd8, Fscn1, Fth1, Ftl1, Furin, Fxyd5, Fzd7, Galnt2, Galntl6, Gapdh, Gas2l1, Gas6, Git1, Gm10240, Gm13370, Gm13394, GM20390,
Gm20431, Gm42674, Gm5148, Gm7536, Gm8730, Gna11, Gnai2, Gnas, Gnb2, Gpc1, Gpi1, Gpx1, Gpx4, Grip2, Gsn, Gsto1, Gstp1, H2aj, H2ax, Hdac7, Hmga1, Hnrnpa0, Hnrnpl, Hras, Hspa8,
Hspb1, Hspg2, Dap, Ier5l, Ifitm2, Ifitm3, Igfbp2, Igfbp4, Igfbp5, Igfbp7, Ilk, Inf2, Inppl1, Itga3, Itgb3, Itpr3, Jph2, Jund, Jup, Kank2, Kctd10, Kif1a, Kif1c, Klhdc8a, Klhl21,
Lama5, Lamp1, Lasp1, Ldb1, Ldha, Ldlr, Lgals1, Lmna, Lmod1, Loxl1, Loxl3, Lrfn4, Lrp1, Lrp10, Lrrc32, Ltbp3, Maged1, Map1a, Map1lc3a, Map1lc3b, Map2k2, Map7d1, Marcksl1, Marveld1, Mcam,
Mdh2, Megf8, Mex3d, Mfge8, Mgp, Midn, Mif, Mknk2, Mlf2, Mmp14, Mmp2, Mgat1, Mrc2, mt-Co2, mt-Co3, mt-Cytb, Psap, Mtch1, Mxra8, Myadm, Myl12a, Myl6, Myl9, Myo1c, Naca, Nacc1,
Nacc2, Ncln, Ncor2, Ncs1, Nedd8, Nfic, Niban2, Nid1, Nisch, Nme2, Npc2, Nphs1, Nr2f6, Numbl, Oaf, Oaz1, P3h4, Palld, Pbxip1, Pcbp1, Pcbp4, Pcdhgc3, Pcolce, Pdgfrb, Pdlim7,
Pea15a, Pebp1, Pfn1, Pgam1, Pgam1-ps2, Pgd, Pgk1, Phlda3, Piezo1, Pip4k2b, Pip5k1c, Pkm, Plaur, Plec, Plekhg2, Plod3, Plp2, Plxna1, Plxnb2, Ppia, Ppp1ca, Ppp1r14b, Ppp1r9b, Prdx2, Prdx5,
Prelid1, Pkd1, Prmt1, Prrx2, Cap1, Psmb3, Psmd3, Psmd8, Ptbp1, Ptk7, Ptms, Ptov1, Ptprf, Ptprs, Pxdn, Tns1, Qsox1, Rab1b, Rab5c, Rabac1, Rack1, Raly, Rcn3, Rnf145, Rnf187,
Rpl10, Rpl10a, Rpl11, Rpl12, Rpl13, Rpl15, Rpl17, Rpl18, Rpl18a, Rpl19, Rpl21, Rpl23, Rpl23a, Rpl24, Rpl26, Rpl27, Rpl27a, Rpl28, Rpl29, Rpl31, Rpl32, Rpl34, Rpl35, Rpl36, Rpl36a,
Rpl37, Rpl37a, Rpl37rt, Rpl38, Rpl39, Rpl41, Rpl7a, Rpl8, Rplp0, Rplp1, Rplp2, Rps10, Rps11, Rps12, Rps12-ps3, Rps13, Rps15, Rps16, Rps17, Rps18, Rps18-ps6, Rps19, Rps2, Rps2-ps10, Rps20,
Rps21, Rps23, Rps25, Rps26, Rps27a, Rps27rt, Rps28, Rps29, Rps5, Rps6, Rps6ka4, Rps7, Rps8, S100a11, S100a4, S100a6, Sap18b, Scaf1, Scarf2, Scd1, Scd2, Sdc1, Sdc3, Sec13, Selenon,
Serf2, Sh3bgrl3, Sh3bp1, Shc1, Sidt2, Sigmar1, Ski, Dda1, Slc25a3, Slc25a4, Slc25a5, Slc39a1, Slc48a1, Slc6a6, Snrpb, Sparc, Speg, Srf, Stub1, Tagln, Tagln2, Tecr, Tgfb3, Thbs1, Thy1,
Timp1, Timp2, Timp3, Tinagl1, Tkt, Tle5, Tln1, Tmem184b, Tmem259, Tmsb10, Tnfrsf12a, Tnrc18, Tomm40, Tpi1, Tpm1, Tpm2, Tpt1, Trrap, Tspan4, Tspo, Ttyh3, Tuba1a, Tuba1b, Tuba1c, Tubb2a,
Tubb2b, Tubb4b, Tubb5, Tubb6, Txn1, Uba52rt, Ubap2l, Ubb, Ubc, Ube2m, Ube2s, Uba52, Unc5b, Uqcr11, Vasp, Vat1, Vim, Wdr1, Wdr6, Ybx1, Zdhhc8

Gene set: Tunicamycin NZO-H1LtJ mice - primary Mouse Embryonic Fibroblasts GSE63756
Study: GSE63756
